CPC015 A375 6H-rhamnetin-10.0
Homo sapiens, Enrichr library LINCS L1000 Chem Pert

Set type: genes differentially expressed after treatment with a drug or compound
Resource: https://clue.io/

Up-regulated or higher (33):
- MISP (mitotic spindle positioning)
- FER (FER tyrosine kinase)
- CACNA1I (calcium voltage-gated channel subunit alpha1 I)
- PTK2B (protein tyrosine kinase 2 beta)
- IFNA2 (interferon alpha 2)
- ALDH6A1 (aldehyde dehydrogenase 6 family member A1)
- DNM2 (dynamin 2)
- DNTTIP2 (deoxynucleotidyltransferase terminal interacting protein 2)
- CDHR1 (cadherin related family member 1)
- CUL9 (cullin 9)
- CCL19 (C-C motif chemokine ligand 19)
- CLDN3 (claudin 3)
- ARHGAP12 (Rho GTPase activating protein 12)
- PPFIBP2 (PPFIB scaffold protein 2)
- CAPN6 (calpain 6)
- EIF4B (eukaryotic translation initiation factor 4B)
- AKT3 (AKT serine/threonine kinase 3)
- ERLIN1 (ER lipid raft associated 1)
- ARID5B (AT-rich interaction domain 5B)
- FAS (Fas cell surface death receptor)
- DCAF11 (DDB1 and CUL4 associated factor 11)
- PPIA (peptidylprolyl isomerase A)
- DHX9 (DExH-box helicase 9)
- MIIP (migration and invasion inhibitory protein)
- PHKB (phosphorylase kinase regulatory subunit beta)
- NRP1 (neuropilin 1)
- ALDH18A1 (aldehyde dehydrogenase 18 family member A1)
- ACO2 (aconitase 2)
- NOS3 (nitric oxide synthase 3)
- SYNGR3 (synaptogyrin 3)
- GPI (glucose-6-phosphate isomerase)
- BDH2 (3-hydroxybutyrate dehydrogenase 2)
- AAK1 (AP2 associated kinase 1)

Down-regulated or lower (35):
ACVR1B, AIMP2, AMDHD2, ANK2, APBA1, APPBP2, ATP6V0E1, BMP15, C1orf35, CA5BP1, CCHCR1, CDKN2A, CLCA2, COPS7B, COPS8, DLGAP1, DYRK1B, ERVMER34-1, HTR2C, HTR3A, ITGA4, MTMR7, NCR1, NRF1, OR10J1,
PREPL, PTPN1, TEX10, TSPOAP1, ZNF783, ZNF787, ZNF79, ZNHIT2, ZNHIT3, ZNHIT6
